# CPC005 HA1E 24H-atpa-10.0

Organism: Homo sapiens
Source: Enrichr library LINCS L1000 Chem Pert
Set type: genes differentially expressed after treatment with a drug or compound
Resource: https://clue.io/

Up-regulated or higher (70):
AGER, ALDH7A1, APMAP, ATN1, ATP1B1, CA3, CAST, CCDC30, CDC14A, CDC14B, CDKN1B, CTNNAL1, CTSE, CXCR4, DNMT1, DYNLT3, DYRK2, EBLN2, ENPP1, ENTREP3, EPHX2, FAM149B1, FBXO7, FERMT2, GCLC,
GPATCH8, GRIK1, GTF3C2, GYG2, HDGFL3, HLA-DRA, HUNK, HUS1, IFT122, IGFBP6, IGHM, IMPG1, ITGB1BP1, KBTBD11, KCND3, KCNJ5, KCNK5, KRT18, LAMC3, LDB3, MAP7, MOG, MYCBP2, NPDC1, NPRL3,
NR2E3, NRXN2, PID1, PNP, POU4F2, PPP1CA, PRAF2, PRPF18, PTPN21, RABEPK, SEC23A, STAMBP, SYNRG, TAPBPL, TFCP2, TJAP1, TMEM230, VAMP4, WASHC3, YME1L1

Down-regulated or lower (42):
- FMO2 (flavin containing dimethylaniline monoxygenase 2)
- GAPDH (glyceraldehyde-3-phosphate dehydrogenase)
- DPY19L4 (dpy-19 like 4)
- ADAMTS8 (ADAM metallopeptidase with thrombospondin type 1 motif 8)
- H3C11 (H3 clustered histone 11)
- EHD1 (EH domain containing 1)
- CCDC121 (coiled-coil domain containing 121)
- ERBB2 (erb-b2 receptor tyrosine kinase 2)
- AOAH (acyloxyacyl hydrolase)
- CCNC (cyclin C)
- NALF2 (NALCN channel auxiliary factor 2)
- PPP1R17 (protein phosphatase 1 regulatory subunit 17)
- ARL4C (ARF like GTPase 4C)
- BLNK (B cell linker)
- DICER1 (dicer 1, ribonuclease III)
- AHSA1 (activator of HSP90 ATPase activity 1)
- C6orf62 (chromosome 6 open reading frame 62)
- TP53BP1 (tumor protein p53 binding protein 1)
- ATP13A1 (ATPase 13A1)
- BCAT1 (branched chain amino acid transaminase 1)
- AP3S2 (adaptor related protein complex 3 subunit sigma 2)
- ADAM20 (ADAM metallopeptidase domain 20)
- HESX1 (HESX homeobox 1)
- EDEM3 (ER degradation enhancing alpha-mannosidase like protein 3)
- EDA (ectodysplasin A)
- CACNB1 (calcium voltage-gated channel auxiliary subunit beta 1)
- C10orf95 (chromosome 10 open reading frame 95)
- CASKIN2 (CASK interacting protein 2)
- ST3GAL5 (ST3 beta-galactoside alpha-2,3-sialyltransferase 5)
- BABAM2 (BRISC and BRCA1 A complex member 2)
- REX1BD (required for excision 1-B domain containing)
- SLC1A4 (solute carrier family 1 member 4)
- ATXN7L1 (ataxin 7 like 1)
- TMEM267 (transmembrane protein 267)
- SMC4 (structural maintenance of chromosomes 4)
- CCDC81 (coiled-coil domain containing 81)
- CALCB (calcitonin related polypeptide beta)
- CELSR3 (cadherin EGF LAG seven-pass G-type receptor 3)
- NFIL3 (nuclear factor, interleukin 3 regulated)
- FXR1 (FMR1 autosomal homolog 1)
- CYB5R4 (cytochrome b5 reductase 4)
- ARHGAP35 (Rho GTPase activating protein 35)
